Organism: Rattus norvegicus
Source: Enrichr library DrugMatrix
Set type: genes differentially expressed in rat or human cells and tissues after a compound
Resource: https://ntp.niehs.nih.gov/drugmatrix/

Up-regulated or higher (326):
Abcb11, Acaa2, Acadm, Acp3, Acsl4, Actl6a, Adh1c, Adh7, Adi1, Adora1, Adra2b, Auh, Agxt2, Akr1a1, Akr1c14, Akr1d1, Alad, Alas2, Amacr, Ammecr1l, Apcs, Apoa1, Apoa2, Apoa5, Arf5,
Asgr2, Asxl1, Atosa, Atp5mc1, Atp5mc2, Atp5pb, Atp5po, Atp6v0b, Azgp1, Baat, Banf1, Bcap31, Bet1, Bkgd, Bola3, Bsg, Btf3, C10h5orf15, C18h18orf32, C1qa, C3, C4bpa, C5l1, Capn15, Cbr4,
Cbs, Ccdc126, Ccdc167, Cd14, Cd302, Cd63, Cdo1, Cept1, Ces1c, Ces1e, Ciao2a, Cib1, Cisd1, Cmbl, Cmpk1, Commd6, Comt, Copb2, Cope, Cox5a, Cox7a2l, Cox7b, Cpb2, Cpn1, Crem,
Csad, Ctsc, Cxcl12, Cyb5a, Cyb5b, Cycs, Cyp2a2, Cyp2c11, Cyp2c22, Cyp2e1, Cyp3a18, Cyp3a23-3a1, Cyp51, Cyp7a1, Dapk1, Ddx1, Decr1, Dio1, Dnajc15, Dnajc3, Dnase1l3, Dpyd, Dram2, Dstn, Echdc2,
Eci3, Ehhadh, Eif2s1, Eif4a1, Emc2, Ephx1, Ephx2, Ethe1, Faap24, Fabp7, Fetub, Fgb, Fgf9, Fkbp1a, Fmo1, Fmo3, Fth1, Galnt11, Gcgr, Gckr, Gda, Gdi2, Glod5, Glrx3, Gprc5c,
Grpel1, Gsta2, Gsta3, Gstt3, Hacl1, Hadhb, Hexa, Hfe, Hhex, Hibadh, Hikeshi, Hmga2, Hoga1, Hp, Hrg, Hsd17b10, Hsd17b12, Hsd17b6, Hspa5, Hspe1, Iah1, Ibsp, Irf9, Isca1, Isca2,
Isyna1, Kansl1l, Kgd4, Khk, Klc4, Pnp, Kmt2b, Kynu, Lamp2, Lcat, Ldha, Ldhal1, Ldhd, Lhpp, LOC120101643, LOC302085, LOC679725, Lonp1, Lrp11, Mal2, Map2k5, Mbl1, Mcrip2, Mdh2, Mgat3,
Mgst1, Mpc1, Mpst, Mrpl14, Mrpl17, Mrpl28, Mrpl30, Mrpl53, Mrpl9, Mrps23, Mrps28, Mrps33, Msmo1, Mst1, Ndufa10l1, Ndufb8, Nedd8, Ninj1, Nipsnap1, Nipsnap3a, Nit2, Nlgn2, Nop58, Npc2, Nptxr,
Nrep, Nubp1, Oas1k, Os9, Osgin1, Papss1, Papss2, Park7, Pbld1, Pdcd6ip, Pdia4, Pecr, Pef1, Pet100, Pfdn1, Pfdn5, Pgk1, Pgrmc1, Phb2, Pklr, Pnrc1, Pold4, Popdc2, Ppa1, Ppif,
Ppp4r3a, Prdx1, Prdx2, Prdx4, Prodh2, Psma1, Psma2, Psmb10, Psmb4, Psmb7, Psmc2, Psmc4, Psmd13, Psme1, Pxmp2, Rab11a, Rbm8a, Rdh11, Rexo2, RGD1561181, Rida, Rpl32, Rpl39, Rpl6, Rps17,
Rps20, Rps3a, Rps6, S100a4, Sar1b, Sars1, Sccpdh, Scn4a, Scp2, Sdf2l1, Sdhb, Sdhd, Sec22b, Selenof, Selenop, Serpina10, Serpina11, Serpina3m, Serpina3n, Serping1, Sert1, Shmt2, Sigmar1, Slc22a7, Slc25a3,
Slc46a1, Slc7a9, Smad5, Smim14, Sod2, Sparcl1, Srsf5, Ssna1, Stac3, Stmp1, Suclg1, Sult1a1, SULT1C1, Sult1e1, Sult2a1, Tacr1, Tagln2, Tars1, Tbca, Tent2, Timm10, Tm4sf4, Tmbim6, Tmed2, Tmed7,
Tmem147, Tmem14c, Tmem150a, Tmem205, Tmem223, Tmem256, Tmem97, Tmt1a, Tnf, Tprg1l, Tpt1, Tram1, Trappc1, Tsku, Tst, Tuba1b, Txndc12, Ube2l6, UGT1A6, Ugt2b15, Uqcrc2, Uqcrh, Vkorc1, Vps25, Vps29,
Zfand6

Down-regulated or lower (274):
A2m, Aadac, Abhd8, Abi1, Acly, Acox2, Acp2, Acsm2, Acss2, Acy1, Adora3, Adtrp, Ahcy, Aif1, Akap4, Akr7a3, Akt1, Alb, Aldh3a2, Amfr, Anapc5, Ang, Ankrd13c, Ap2m1, Apoe,
Arg1, Asic3, Aspg, Atp5f1a, Atp5f1d, Atp5mc3, Atp6ap2, Atp6v1c1, Barhl1, Bckdhb, Bri3, C13h1orf115, C2, C9, Ca3, Cavin3, Ccl6, Ccs, Cd74, Cdc42, Cdc50a, Cdh1, Cfi, Cideb, Clic2,
Clybl, Cnn3, Coa5, Cops4, Cops9, Copz1, Cp, Cpne3, Cpt1a, Cr1l, Creg1, Cth, Cxxc5, Cyp1a2, Cyp2c6, Dcxr, Ddx6, Depp1, Dgat2, Dlc1, Dnajb9, Dohh, Dpys, Dus1l, Dusp2,
Dusp3, Dync1li2, Dynll1, Eef2, Egfr, Eif3g, Eif5, Emc10, Emc3, Enpp2, Fabp1, Fads1, Fads2, Fam98a, Farsb, Fasn, Fbxo9, Fcgrt, Fndc3a, Furin, G6pc1, Gabarap, Gbe1, Gc, Gclm,
Ghdc, Gjb1, Gk, Glul, Gmppa, Gnb1, Gne, Gnmt, Gpha2, Gys2, Hadh, Hao2, Herpud1, Hmgn1, Hnrnpk, Hsd17b2, HSD3B, Hsd3b7, Hspa8, Hspbp1, Idi1, Ip6k1, Itih4, Itpa, Jade1,
Kcna2, Klf9, Lamp1, Lgals8, Lman1, Lmbrd1, LOC685548, Ltap1, Lypla1, Lypla2, Macrod1, Manf, Mat1a, Mgat4b, Mif, Mogs, Mpp1, Mrfap1, Mrpl41, Mrps16, Mrps35, Msl2, Msrb1, Mtarc1, Mtarc2,
Myd88, Myo9a, Ndufa3, Ndufa5, Ndufaf8, Ndufb10, Ndufb11, Nek7, Nfatc4, Nfe2l2, Nme2, Notch2, Nr0b2, Nt5e, Nupr1, Oaf, Osbpl9, Pabir1, Pacc1, Pah, Pccb, Pck1, Pdia3, Pemt, Pgap6,
Pgcka1, Pigr, Pitpnb, Plau, Plcg1, Plpp3, Pmpca, Pon1, Ppp1r3c, Prkd3, Psmc1, Psmd4, Psmd6, Psme4, Psmg1, Pttg1ip, Puf60, Qki, Rab38, Rab5if, Rab6a, Rbbp7, Rbis, RBMXRT, Rbpms2,
Rdh7, Retsat, RGD1564906, RGD1565157, Rhog, Rin2, Rnase4, Rnf10, Rpl10, Rpl18, Rpl23, Rps19, Rps8, Rpsa, Rrp7a, S100a16, S100b, Sdc2, Sec11c, Secisbp2l, Selenow, Sephs2, Serp1, Serpina3c, Serpind1,
Slc22a18, Slc25a10, Slc25a25, Slc37a4, Slc38a3, Slc40a1, Slc7a12, Slc8a2, Slco2b1, Slk, Snw1, Sod1, Sparc, Spp2, Srd5a1, St3gal6, Stard10, Stat3, Stt3b, Suox, Tcp1, Thada, Timm13, Tln2, Tob2,
Tpp1, Tsc22d1, Tspan12, Ttc13, Ttn, Tubb4b, Txnip, Tyrobp, Ubqln1, Ugp2, Upb1, Urah, Use1, Vamp4, Vdac2, Vdac3, Vps51, Vtn, Wbp1l, Wbp2, Wfdc2, Xylb, Ywhag, Zfp410

Gene set: Lamivudine-1300 mg/kg in Water-Rat-Liver-1d
